Set: Bestatin (hydrochloride)_NCI-H2347
Species: Homo sapiens
Database: Harmonizome dataset Tahoe Therapeutics Tahoe 100M Perturbation Atlas
Description: Bestatin (hydrochloride) perturbation in NCI-H2347 cell line (Tahoe Therapeutics)
Set type: drug perturbation
Association: gene-drug perturbation associations by differential expression of gene following drug perturbation
Measurement: gene expression by RNA-seq

Increased expression (100):
FN1, DSCAM, FNDC3B, DCBLD2, SAMD4A, EFNA5, ERBIN, PTK2, HSP90AB1, LPP, NPM1, MYH9, ASPH, KDM6A, GBE1, MBNL1, EXT1, CANX, LIMCH1, UBR5, PARD3, TRIO, GRB10, TBL1XR1, ZFAND3,
USP9X, FNIP1, NAV2, ITGA2, STRN3, GLS2, CAPN2, NRIP1, GSK3B, SREK1, KMT2C, ZSWIM6, FHIP1A, ARHGAP5, CCNL1, NR3C1, ARRDC3, HUWE1, SMAD3, CHD1, ABTB2, WDFY3, ANKRD17, NCKAP1, VMP1,
PAPOLA, OCLN, ERRFI1, SFPQ, COPA, APP, HNRNPA1, JMJD1C, AP3B1, EEF1A1, GOLGA4, WAC, ZNF148, PCBP2, DYNC1H1, GPCPD1, STK24, PTBP3, DTNA, HIVEP2, CTNNA1, ARIH1, CLTC, EIF3A, BLTP1,
CD109, MAL2, PTEN, TPM3, SH3RF1, BIRC6, RUNX1, RASA2, RNF145, NF1, LRBA, VCL, MNAT1, ITCH, PUM2, YAP1, TEAD1, PPP2R5E, CCNY, KLF7, MYO5B, TAOK1, OSMR, POLR2B, ARHGEF12

Decreased expression (100):
- FTL (ferritin light chain)
- GAPDH (glyceraldehyde-3-phosphate dehydrogenase)
- TMSB10 (thymosin beta 10)
- HSP90B1 (heat shock protein 90 beta family member 1)
- PTMA (prothymosin alpha)
- ACTG1 (actin gamma 1)
- S100A6 (S100 calcium binding protein A6)
- MT2A (metallothionein 2A)
- LAMB3 (laminin subunit beta 3)
- TPT1 (tumor protein, translationally-controlled 1)
- NDRG1 (N-myc downstream regulated 1)
- S100A10 (S100 calcium binding protein A10)
- RPLP1 (ribosomal protein lateral stalk subunit P1)
- IFI27 (interferon alpha inducible protein 27)
- HSPA5 (heat shock protein family A (Hsp70) member 5)
- RPL35A (ribosomal protein L35a)
- RPS19 (ribosomal protein S19)
- ERO1A (endoplasmic reticulum oxidoreductase 1 alpha)
- ISG15 (ISG15 ubiquitin like modifier)
- RPLP2 (ribosomal protein lateral stalk subunit P2)
- IFI6 (interferon alpha inducible protein 6)
- EIF1 (eukaryotic translation initiation factor 1)
- IFITM3 (interferon induced transmembrane protein 3)
- G0S2 (G0/G1 switch 2)
- RPL8 (ribosomal protein L8)
- RPS8 (ribosomal protein S8)
- HMGA1 (high mobility group AT-hook 1)
- RPL34 (ribosomal protein L34)
- CSTB (cystatin B)
- WSB1 (WD repeat and SOCS box containing 1)
- RPS29 (ribosomal protein S29)
- IFITM1 (interferon induced transmembrane protein 1)
- RPL23 (ribosomal protein L23)
- S100A9 (S100 calcium binding protein A9)
- RPS3 (ribosomal protein S3)
- RPL32 (ribosomal protein L32)
- ERC2 (ELKS/RAB6-interacting/CAST family member 2)
- IGFBP3 (insulin like growth factor binding protein 3)
- RPL12 (ribosomal protein L12)
- HLA-B (major histocompatibility complex, class I, B)
- RPS6 (ribosomal protein S6)
- RPS13 (ribosomal protein S13)
- COXFA4L3 (cytochrome c oxidase associated subunit FA4L3)
- RPL19 (ribosomal protein L19)
- RPS27 (ribosomal protein S27)
- HLA-A (major histocompatibility complex, class I, A)
- FAM162A (family with sequence similarity 162 member A)
- CALM1 (calmodulin 1)
- RPL37A (ribosomal protein L37a)
- VIM (vimentin)
- RPS23 (ribosomal protein S23)
- RPL36 (ribosomal protein L36)
- RPL28 (ribosomal protein L28)
- RPL37 (ribosomal protein L37)
- LMNA (lamin A/C)
- TPI1 (triosephosphate isomerase 1)
- RPS14 (ribosomal protein S14)
- RPL9 (ribosomal protein L9)
- ENO1 (enolase 1)
- RPL31 (ribosomal protein L31)
- PARP14 (poly(ADP-ribose) polymerase family member 14)
- TM4SF1 (transmembrane 4 L six family member 1)
- SEMA3B (semaphorin 3B)
- GPX4 (glutathione peroxidase 4)
- RACK1 (receptor for activated C kinase 1)
- LGALS1 (galectin 1)
- IFI16 (interferon gamma inducible protein 16)
- S100A11 (S100 calcium binding protein A11)
- PGK1 (phosphoglycerate kinase 1)
- CTNNB1 (catenin beta 1)
- RPL36A (ribosomal protein L36a)
- B2M (beta-2-microglobulin)
- RPS25 (ribosomal protein S25)
- ATP1B1 (ATPase Na+/K+ transporting subunit beta 1)
- RPL11 (ribosomal protein L11)
- RPS21 (ribosomal protein S21)
- RPS16 (ribosomal protein S16)
- TSC22D2 (TSC22 domain family member 2)
- LOC112694756 (uncharaterized LOC112694756)
- CD63 (CD63 molecule)
- RPS10 (ribosomal protein S10)
- SDC4 (syndecan 4)
- GNAS (GNAS complex locus)
- NPEPPS (aminopeptidase puromycin sensitive)
- HSPB1 (heat shock protein family B (small) member 1)
- RPL15 (ribosomal protein L15)
- RPS27A (ribosomal protein S27a)
- TMSB4X (thymosin beta 4 X-linked)
- NPC2 (NPC intracellular cholesterol transporter 2)
- RPL18 (ribosomal protein L18)
- NUCKS1 (nuclear casein kinase and cyclin dependent kinase substrate 1)
- HSP90AA1 (heat shock protein 90 alpha family class A member 1)
- RPS15 (ribosomal protein S15)
- UQCRB (ubiquinol-cytochrome c reductase binding protein)
- SERPINB1 (serpin family B member 1)
- ENO2 (enolase 2)
- SLC2A3 (solute carrier family 2 member 3)
- TXNIP (thioredoxin interacting protein)
- RPL27A (ribosomal protein L27a)
- ZFP36L1 (ZFP36 like 1 zinc finger CCCH-type)
